Organism: Homo sapiens
Source: DSigDB
Evidence: expression signature from Connectivity Map microarrays

Up in HL60 cells (2):
- RAD23B (RAD23 nucleotide excision repair protein B)
- COG5 (component of oligomeric golgi complex 5)

Down in PC3 cells (6):
YWHAE HMGA1 ARHGDIA CALR SORBS3 CTSZ

Up in PC3 cells (3):
TMCO6, SNCA, IK

Compound: doxylamine
